Organism: Homo sapiens
Source: Enrichr library Sciplex Drug Perturbation Signatures 2025
Set type: genes differentially expressed after treatment with a drug or compound
Resource: https://jaspar.elixir.no/

Up-regulated or higher (498):
ABHD12 ABHD2 ABHD5 ABRAXAS2 ACAP2 ACTG1 ACTR2 ACVR1 ADAM10 ADAMTS14 ADGRB3 ADGRL1 ADNP2 AFDN AIG1 ALDH1A2 ALOX5 ANO10 ANXA11 AOPEP AP1S2 APBB2 ARHGAP12 ARHGAP35 ARHGAP6
ASAP1 ASAP2 ASCC3 ASPM ATAD2 ATG5 ATG7 ATP1A4 ATP2B4 ATP6V0D1 ATP8B1 ATRN BABAM2 BAG2 BAG6 BBX BCAS3 BCL2L13 BCLAF1 BCORL1 BICD1 BIRC6 BLVRB BNIP2 BSG
BST2 CALN1 CALR CALU CAMTA1 CAP1 CASS4 CAVIN1 CBR4 CCDC92 CCND3 CCS CDC42BPA CDC42BPB CENPC CENPF CENPK CEP57L1 CHD8 CHORDC1 CHST11 CLCN3 CLCN5 CLEC16A CLINT1
CLIP2 CLSTN1 CLTCL1 CMBL COMMD1 COP1 COPB2 CORO2A COX7A2 CPPED1 CR1L CREB3L2 CREB5 CREG1 CSTPP1 CTNNB1 CTSB CTSD CUL1 CUL3 DCAF7 DENND4A DENND4C DHX29 DLC1
DLGAP5 DMD DMXL1 DNAJC1 DNAJC5 DNM1 DOCK2 DOP1A DSCAM DSPP DST ECE1 EEF1A2 EEIG2 EIF4G3 EIPR1 ELAPOR2 ELAVL1 ELOVL6 EPB41 EPC1 EPHB6 ERC1 EVL EXO1
EXOC6B EZR FAF1 FAM117A FAM168A FAM178B FAM184A FAM222B FAR1 FBXL13 FBXL17 FBXW7 FCHSD2 FER FGGY FKBP14 FLT1 FOXK1 FTL FYB1 GAB2 GABRG3 GAD1 GALNT10 GALNT2
GALNT6 GAPDH GATAD2A GATAD2B GDPD1 GFOD1 GFRA1 GK5 GLIS3 GLO1 GLUL GMDS GMPR GOLIM4 GOLPH3L GPATCH8 GPC5 GPC6 GPCPD1 GRB2 GXYLT2 GYPE H2AC6 H2AZ2 HBE1
HBG1 HBG2 HEATR1 HECTD1 HERC1 HERC2 HIBCH HIP1 HIPK2 HLA-E HNRNPUL1 HOOK3 HS2ST1 HSPG2 HSPH1 IFI6 IGF1R IGFBP4 IGSF3 IL16 ILRUN IP6K1 IPO11 IQGAP2 ISG20L2
ITPR1 KATNIP KAZN KCNC3 KDM4C KDM6A KDM7A KIAA1191 KIDINS220 KLHL23 KLHL8 KMT2C KRT10 KRT18 KRT8 LAMP2 LARP1 LARS2 LBR LDAH LEMD3 LNPK LRP10 LRRC4B LYPLAL1
MACC1 MACO1 MAGI3 MAML3 MAN1A1 MAP3K1 MAP4K3 MAPKAPK2 MARCHF3 MARF1 MECOM MEF2C MEGF9 MEIOB MFGE8 MGA MICAL2 MIMS1 MOB3A MORC3 MPP2 MPZ MRPL13 MRTFB MTHFR
MYCBP2 MYH10 MYLIP MYO1D MYO3B NACA NAV1 NBAS NBEAL1 NCOA1 NCOA3 NEBL NEO1 NFATC2 NLK NOSTRIN NPL NPRL3 NR2F2 NSUN6 NT5DC1 NUCB1 NUP153 NUSAP1 OPHN1
OR2AT4 OSBPL6 P4HB PARD3 PARP4 PCBD1 PCDHB16 PDCD11 PDCD2 PEAK1 PHF20 PHF21A PIBF1 PIGF PITRM1 PLD3 PLEC PLSCR1 POT1 POU2F1 PPARGC1B PPFIBP1 PPIB PPIG PPM1E
PPM1H PPP1R16B PPP3CA PRKACB PRKAR2A PRKCB PRKCSH PRKDC PRKN PROC PRPF40A PRR11 PSMD1 PSME4 PTBP1 PTGER3 PTPRF QTMAN R3HDM1 RAB11FIP1 RAB31 RAB5A RABGAP1L RACK1 RAD9A
RAI14 RALA RAP1A RAP1B RAPGEF2 RARS1 RELN RERE RFX2 RHCE RHOG RIPOR3 RNF187 RNF24 RO60 RPAP2 RPL10A RPL11 RPL12 RPL13A RPL27A RPL30 RPL32 RPL36 RPL37A
RPL7 RPL8 RPLP0 RPLP1 RPS14 RPS21 RPS6 RPS6KA3 RPS6KC1 RPS8 RPS9 RREB1 RSL1D1 RSRP1 RTN4 RUNX1 RYBP RYR1 SACK1D SASH1 SBF2 SCAPER SCG3 SCLT1 SDCCAG8
SEC24C SEC31A SEMA3C SENP1 SERTAD2 SET SF3A3 SFTPA2 SIK2 SKA2 SKIL SLC10A7 SLC12A2 SLC22A23 SLC25A37 SLC35D4 SLC38A6 SLC39A6 SLC40A1 SLC48A1 SLC6A8 SMARCA5 SMARCC2 SMG7 SMURF1
SMYD3 SNRK SNRPB SNX10 SNX9 SORBS1 SORCS1 SPAG9 SPATS2 SPPL2A SQSTM1 SRFBP1 SRGAP2C SRGN SRPK2 SSH2 SSR1 SSR3 ST3GAL2 STAM STT3B SUB1 SUGCT SULF2 SUSD1
SWI5 TANC2 TBC1D32 TBK1 TBXAS1 TCAF1 TCF7L2 TCP11L1 TENM1 THOC2 THRB THSD4 TMCO1 TMEM161B TMEM164 TMEM245 TMEM51 TMEM65 TNFAIP8 TNFRSF1B TNRC6A TOP2A TOX4 TPI1 TPM4
TRAM2 TRIM33 TRIM37 TRPC3 TSPAN5 TTL TUBD1 TUBGCP2 TXNIP U2SURP UBA52 UBAC1 UBE2D3 UBE2E2 UBL4A UBR3 UBR5 UGGT1 UROS USP8 VAPA VARS1 VIM VMP1 VPS13C
VPS41 VPS72 VTA1 VWDE WDR70 WDTC1 WWC2 WWP1 XPR1 XRRA1 YEATS2 YIPF4 YPEL1 ZBTB20 ZC3HAV1 ZER1 ZHX3 ZKSCAN1 ZNF217 ZNF251 ZNF609 ZNF746 ZSWIM6

Down-regulated or lower (500):
AAK1, AATF, ABI1, ABL1, ACSS2, ACTN4, ACTR3C, ADAM17, ADAMTS3, ADCY7, ADGRE5, ADGRV1, ADNP, AGAP1, AGO2, AHCYL2, AKAP10, AKAP9, ALDOC, ANAPC10, ANK1, ANK3, ANKRD17, ANP32B, ANXA7,
AP2A1, AP2B1, AP3B1, ARHGAP18, ASH1L, ATAD2B, ATAD5, ATF5, ATF7IP2, ATP11C, ATP13A3, ATP5F1B, ATXN2, AVL9, B4GALT5, BAZ1A, BCAT1, BCL6, BCOR, BCR, BLM, BLTP2, BMPR2, BRAF, BRD2,
BRIX1, BZW2, CAPZA1, CCDC12, CCDC138, CCDC88C, CDC123, CDC14A, CDC27, CDC45, CDH12, CDK12, CDK13, CDR2, CEMIP2, CENPN, CEP170, CEP350, CEP57, CEP85L, CERS6, CHCHD3, CHD4, CHD9, CHEK2,
CHLSN, CIZ1, CLIC4, CLIP1, CLSPN, CMC4, CMSS1, CNNM2, COA1, CPED1, CPSF2, CREBBP, CRKL, CRPPA, CSMD1, CSPP1, CTDSPL2, CTNNBIP1, CTPS1, CUL2, CUX1, CYB561, DARS1, DCAKD, DCHS2,
DCTN4, DDX17, DHX8, DHX9, DIP2A, DIP2B, DLG1, DNAAF9, DNAJC2, DNAJC7, DNM2, DPP8, E2F3, ECPAS, EEA1, EGLN1, EIF2B3, EIF3H, EIF3M, EIF4G2, ELOF1, EMC3, EMP3, ENO1, ENOSF1,
EPC2, ERBIN, ESF1, ESRRB, ESYT2, FAM13A, FAM13B, FAM168B, FAM193A, FAM234A, FARSA, FBXO11, FBXO28, FBXO42, FDFT1, FDPS, FNBP1, FNBP4, FRRS1, FUS, GAK, GALNT5, GAPVD1, GART, GATA2,
GBE1, GCN1, GDA, GLG1, GLYR1, GNAQ, GNAS, GNB1, GNPDA1, GON4L, GPBP1, GSR, GTF2E2, GTF2H1, GTF2I, H4C8, HECTD4, HELZ, HIVEP1, HMBOX1, HMGB1, HMGCR, HNRNPA3, HNRNPC, HNRNPU,
HP1BP3, HPCAL1, HSP90AA1, HSPA5, HSPA8, HSPA9, HUWE1, IARS1, IBTK, ICE2, IDE, IGF2BP1, IGF2BP3, IMMP2L, INO80, INTS2, IP6K2, IPO7, IQGAP1, ITFG1, ITFG2, JAK2, JARID2, JMJD1C, KANSL1,
KAT6A, KCNQ5, KDM4B, KDM5B, KHSRP, KIF14, KIF15, KIF18B, KIF21A, KIF2A, KLHDC10, KLHL22, KMT5B, KNTC1, KPNB1, KRIT1, KSR1, LARP4B, LARS1, LCORL, LDLR, LETMD1, LMAN2L, LMBR1, LNPEP,
LONP2, LPIN1, LRBA, LRCH3, LRRC8B, LSM2, LUC7L, LYN, MACF1, MAML2, MAP2K1, MAP3K20, MAP4, MAP4K4, MARCHF7, MBNL1, MBNL2, MCM3AP, MDH2, MDN1, MED13, MED15, MEIS2, METTL8, MIER1,
MKI67, MLXIP, MORC2, MPHOSPH10, MPHOSPH9, MSI2, MTG2, MTHFD1L, MUSK, MVD, MYO19, NAA50, NACC1, NAP1L1, NASP, NCOA7, NDUFAF2, NDUFAF6, NDUFV3, NEB, NETO2, NF1, NFAT5, NFATC2IP, NFYC,
NGLY1, NIBAN1, NKTR, NOL4L, NOL9, NPEPPS, NPM1, NSD1, NT5C2, NUP214, NVL, OPA3, ORC5, OSBPL3, OSBPL8, OTUD7B, P2RX1, P4HA1, PAN3, PCED1B, PDE3B, PDLIM5, PDS5A, PELI1, PEX14,
PFKL, PHACTR4, PHC3, PHF12, PKIB, PKN2, PKNOX1, PLAGL1, PLCD1, PNISR, POLR1B, PPARD, PPIL2, PPME1, PPP2R2A, PPP3CB, PPP4R1, PPP6R2, PPP6R3, PRAME, PRIM2, PRKAG1, PRKAR1B, PRKCA, PRP4K,
PRPF8, PRRC2A, PSMA7, PSMD5, PSMD8, PTBP2, PTER, PTK2, PTPN2, PTPN7, PUM1, PUM3, PUS7, QKI, QRICH1, RAB10, RAB27A, RAB3GAP1, RAB7A, RALY, RANBP9, RBBP4, RBM10, RBM28, RBMX,
RC3H1, RCC1, RESF1, RFWD3, RFX3, RHAG, RHEB, RHOBTB3, RHOT1, RICTOR, RIPK1, RNASE3, RNASEH1, RNF157, RNF169, RNF41, RORA, RPS2, RPS5, RPTOR, RUFY2, SAFB2, SAMSN1, SAR1A, SBNO2,
SCAF8, SCAI, SCARB1, SCD, SCN9A, SDHB, SENP5, SEPTIN9, SESN2, SETD2, SHLD2, SIK3, SINHCAF, SIPA1L1, SLC19A1, SLC20A2, SLC25A1, SLC25A21, SLC25A33, SLC38A1, SLC39A11, SLC5A3, SLC6A6, SLC7A11, SLC7A6,
SMARCC1, SNX25, SNX4, SOCS2, SOX6, SPIDR, SPRED2, SREBF1, SRMS, SRRM1, SRRM2, SSBP3, ST3GAL3, STAG2, STAT5A, STIP1, STK24, STRN3, STXBP5, SYNCRIP, TAC4, TAF15, TAOK1, TAOK3, TAPBP,
TASOR2, TBL1XR1, TCAIM, TCF25, TET1, TFPI, TFRC, TGFB1, TIMM44, TMEM120B, TMEM39B, TMPO, TNFRSF8, TNPO2, TNPO3, TNRC18, TPST2, TRA2A, TRAK1, TRAPPC10, TRIM24, TRIM27, TRIM28, TRIM56, TRPM7,
TRRAP, TTC17, TTC27, TTC28, TUT4, TXLNG, TYW1B, UBE2J2, UBE2K, UBE2L3, UBE4B, UBTF, UBXN2A, UCK2, URB1, USP20, USP32, USP34, USP47, USP48, VCL, VKORC1L1, VPS13B, VPS29, VPS35L,
VRK2, WAC, WDR33, WDR4, XPO5, XPO6, XRCC2, XYLB, YARS1, ZC3H3, ZDHHC17, ZFAND3, ZFPM2, ZFR, ZMYM4, ZMYND8, ZNF146, ZNF207, ZNF280B, ZNF326, ZNF445, ZNF518A, ZNF785, ZNRF3, ZZZ3

Set: K562 M344 100NM 24H
